Malotilate_COLO 205
Homo sapiens, Harmonizome dataset Tahoe Therapeutics Tahoe 100M Perturbation Atlas

Malotilate perturbation in COLO 205 cell line (Tahoe Therapeutics)

Set type: drug perturbation
Association: gene-drug perturbation associations by differential expression of gene following drug perturbation
Measurement: gene expression by RNA-seq

Increased expression (100):
- HSP90B1 (heat shock protein 90 beta family member 1)
- ZMYND8 (zinc finger MYND-type containing 8)
- NDRG1 (N-myc downstream regulated 1)
- ELF3 (E74 like ETS transcription factor 3)
- GBE1 (1,4-alpha-glucan branching enzyme 1)
- SPTBN1 (spectrin beta, non-erythrocytic 1)
- P4HA1 (prolyl 4-hydroxylase subunit alpha 1)
- PTBP3 (polypyrimidine tract binding protein 3)
- MYH9 (myosin heavy chain 9)
- TOP2A (DNA topoisomerase II alpha)
- RNF149 (ring finger protein 149)
- HSPA5 (heat shock protein family A (Hsp70) member 5)
- DIAPH3 (diaphanous related formin 3)
- H1-0 (H1.0 linker histone)
- DSPP (dentin sialophosphoprotein)
- ARGLU1 (arginine and glutamate rich 1)
- AHNAK (AHNAK nucleoprotein)
- LUC7L3 (LUC7 like 3 pre-mRNA splicing factor)
- MKI67 (marker of proliferation Ki-67)
- TXNIP (thioredoxin interacting protein)
- MACC1 (MET transcriptional regulator MACC1)
- PTEN (phosphatase and tensin homolog)
- PDIA3 (protein disulfide isomerase family A member 3)
- PDIA4 (protein disulfide isomerase family A member 4)
- RNF43 (ring finger protein 43)
- PRELID2 (PRELI domain containing 2)
- ARRDC3 (arrestin domain containing 3)
- RUNX1 (RUNX family transcription factor 1)
- NPEPPS (aminopeptidase puromycin sensitive)
- PCK1 (phosphoenolpyruvate carboxykinase 1)
- ESYT2 (extended synaptotagmin 2)
- OGA (O-GlcNAcase)
- PTPRF (protein tyrosine phosphatase receptor type F)
- ERRFI1 (ERBB receptor feedback inhibitor 1)
- SORBS1 (sorbin and SH3 domain containing 1)
- AOPEP (aminopeptidase O (putative))
- MEIS2 (Meis homeobox 2)
- CALR (calreticulin)
- DSCAM (DS cell adhesion molecule)
- EHF (ETS homologous factor)
- MGAT5 (alpha-1,6-mannosylglycoprotein 6-beta-N-acetylglucosaminyltransferase)
- MBOAT2 (membrane bound glycerophospholipid O-acyltransferase 2)
- RRBP1 (ribosome binding protein 1)
- SMC4 (structural maintenance of chromosomes 4)
- KLF3 (KLF transcription factor 3)
- ZKSCAN1 (zinc finger with KRAB and SCAN domains 1)
- APOL1 (apolipoprotein L1)
- EGLN3 (egl-9 family hypoxia inducible factor 3)
- PRRC2C (proline rich coiled-coil 2C)
- NCOR1 (nuclear receptor corepressor 1)
- NAMPT (nicotinamide phosphoribosyltransferase)
- TMEM51 (transmembrane protein 51)
- HDLBP (high density lipoprotein binding protein)
- NUCKS1 (nuclear casein kinase and cyclin dependent kinase substrate 1)
- CCNL1 (cyclin L1)
- AFF1 (ALF transcription elongation factor 1)
- B4GALT5 (beta-1,4-galactosyltransferase 5)
- BHLHE40 (basic helix-loop-helix family member e40)
- FLNB (filamin B)
- ATP2C2 (ATPase secretory pathway Ca2+ transporting 2)
- DNM2 (dynamin 2)
- SLC2A12 (solute carrier family 2 member 12)
- YEATS2 (YEATS domain containing 2)
- ATP1B1 (ATPase Na+/K+ transporting subunit beta 1)
- GRAMD2B (GRAM domain containing 2B)
- DYNC2I1 (dynein 2 intermediate chain 1)
- XPO1 (exportin 1)
- ANLN (anillin, actin binding protein)
- CPEB4 (cytoplasmic polyadenylation element binding protein 4)
- SBF2 (SET binding factor 2)
- LOC112694756 (uncharaterized LOC112694756)
- ST14 (ST14 transmembrane serine protease matriptase)
- KMT2E (lysine methyltransferase 2E (inactive))
- WSB1 (WD repeat and SOCS box containing 1)
- GRK3 (G protein-coupled receptor kinase 3)
- MAL2 (mal, T cell differentiation protein 2)
- SH3PXD2A (SH3 and PX domains 2A)
- TJP2 (tight junction protein 2)
- UBR2 (ubiquitin protein ligase E3 component n-recognin 2)
- HYOU1 (hypoxia up-regulated 1)
- H1-10 (H1.10 linker histone)
- WDR45B (WD repeat domain 45B)
- FHIP1A (FHF complex subunit HOOK interacting protein 1A)
- ARHGAP12 (Rho GTPase activating protein 12)
- TMPRSS4 (transmembrane serine protease 4)
- PDK3 (pyruvate dehydrogenase kinase 3)
- LPCAT1 (lysophosphatidylcholine acyltransferase 1)
- ESRP1 (epithelial splicing regulatory protein 1)
- TBL1XR1 (TBL1X/Y related 1)
- MCTP2 (multiple C2 and transmembrane domain containing 2)
- IFNGR1 (interferon gamma receptor 1)
- RERE (arginine-glutamic acid dipeptide repeats)
- SREK1 (splicing regulatory glutamic acid and lysine rich protein 1)
- TSC22D2 (TSC22 domain family member 2)
- CENPF (centromere protein F)
- NRIP1 (nuclear receptor interacting protein 1)
- ATP11B (ATPase phospholipid transporting 11B (putative))
- ZNF638 (zinc finger protein 638)
- RAPGEF1 (Rap guanine nucleotide exchange factor 1)
- TPI1 (triosephosphate isomerase 1)

Decreased expression (100):
INTS6, ANXA2, LYZ, LMO7, N4BP2L2, VCL, EGR1, EPSTI1, HCN1, PLSCR2, PHF3, TM4SF19, RAB7A, GMDS, ZSWIM6, IFIT3, GCLC, AKAP13, RIGI, MAP7, SP100, MX1, C6orf132, STS, PERP,
EXT1, CTNNA1, MCTP1, RSAD2, POU2F2, SMAD3, PLSCR1, CHST11, NFAT5, ERN1, HSPH1, HSP90AA1, MX2, CYP3A5, ARIH1, AREG, MCU, MCL1, TNS4, DNAJC3, ANKRD10, STAT1, UBAP2, PMP22, TSHZ2,
DDX60, TJP1, GULP1, IFIT2, ITGA2, DNAJC15, PLA2G2A, SIPA1L2, IGFBP3, BAIAP2L1, ACTG1, PARP14, GOLGB1, LPP, IRS2, XAF1, RPL7L1, SETX, MAP3K5, LAMA4, VMP1, POF1B, ERBIN, DDX60L, CATSPERB,
FTH1, TM4SF1, RABGAP1L, EIF4G3, LRRC8A, MUC20, DIAPH1, BCL2L1, EIF2AK2, SPATA13, MBNL1, NABP1, SLC7A11, USP53, AKR1C2, ZCCHC7, PKM, FOSL1, PITPNC1, GTF2IRD1, RNF213, IMMP2L, LRCH1, NUFIP2, NCEH1
